Organism: Homo sapiens
Source: Harmonizome dataset LINCS L1000 CMAP Chemical Perturbation Consensus Signatures
Set type: small molecule perturbation
Association: gene-small molecule associations by differential expression of gene following small molecule perturbation
Measurement: gene expression by L1000 assay

Increased expression (230):
GMNN, ENY2, RBM25, OTUD3, TMEM242, PLEKHF2, UBE2W, CDK1, ARMC9, TMEM70, TGDS, MBIP, CLINT1, ELOC, EIF4E2, SAR1B, GSTM3, CNIH4, ANKRD46, TTK, DEPDC1, SLC35A1, MOB4, RWDD1, GCH1,
PEX11B, MTERF4, ATP6V1A, KATNA1, PDCD10, FBXO9, COX17, ZNF211, TMEM168, THAP1, PRKAB2, EED, IFNGR1, PTS, MORC3, COIL, RBM4B, YTHDF3, ARID4A, TIAL1, RLIG1, ASPM, NHS, ASNSD1, CDKN3,
GTF2B, FBXO5, CNOT8, IMPA1, PIGN, ATG4B, DCTN3, DDX50, PRP4K, SLC30A5, TIPRL, CNIH1, NUDT21, HSP90B2P, TWSG1, RCOR1, ZNF223, ARMCX5, LIPT1, TBK1, SLC39A9, TFAM, CSTF3, RCHY1, PALS1,
FOXN2, TMEM59, MAX, SNRPG, COPS4, TXNIP, TGS1, ARL6IP1, SIM1, EFEMP1, CDC73, C1orf50, ATP6V1H, AP1G1, PRUNE1, CLK4, CGRRF1, COXFA4, PSMC6, PTTG1, SPTSSA, RAD54B, RCN2, CBR1, IFI44,
DR1, FBXO34, INPP5B, VBP1, PPP2R1B, SHOC2, GGH, RAB2A, POLB, ATG2B, DLGAP5, RAF1, MON2, HPSE, ZNF175, SSR1, FASTKD3, ZBTB11, COPS3, ITGB3BP, MFN1, CD46, GTF2E1, MAPK1IP1L, EAPP,
ACSL4, KPNA2, DCP2, HSD17B12, PSMA3, UBE2V2, ZNF410, ZCCHC10, CDC37L1, UBE2D1, PSMA5, VIPAS39, NDUFB1, VCPIP1, CEPT1, ITGB5, FMR1, ATP10D, TMPO, CLEC1B, TAF12, SLIRP, CCDC6, SRP54, TOPORS,
GCA, BIRC5, BACE1, BCAS2, CSE1L, ACTR10, CUL3, GSTA4, PPP1R12A, BAG4, HMGB3, WDR41, PSMG2, WDR47, SPP2, ATG14, ORC4, ALG6, CAPZA2, RACGAP1, ZBTB6, PASK, RRP8, ATP6V1C1, CUL5,
GAPVD1, STK25, ANKRD12, USP15, DPY19L4, INTS8, PSMC2, CDK7, ZNF443, ATP6V1B2, ACBD3, MRPL22, ASF1A, HMMR, XPO1, PLPPR4, ZFYVE21, HLTF, CAT, ZNF222, RMC1, GOLGA7, ZNF468, PCCA, ATXN3,
ZSCAN31, DEFB1, NDUFA3, CGGBP1, SMNDC1, AURKA, HAUS3, GEMIN2, CDC23, CSNK1G3, MARCHF5, RBM7, MRFAP1L1, RSBN1, ZFAND1, CITED2, RIT1, NFYB, TAF2, NAPG, SEC24A, CKAP2, IMPACT, ACAD8, TM2D1,
POU4F1, ZNF177, CCDC28A, ATP6AP2, RNF139

Decreased expression (216):
DENND5B, RIPOR1, TWF2, RFC2, ZNF91, ADGRG1, CAPN2, SLC25A13, GPRC5B, GPR161, HES1, PDE1B, ZKSCAN1, FZD2, TTYH1, MAP7D1, HIP1, SOX9, LTBR, TAPBPL, GAS2L1, TLE5, OSBPL10, RAI14, ADGRE5,
AMDHD2, SLC52A2, SEPTIN9, TBC1D22A, LHX1, METRN, LRRC23, GAST, TNS4, NR2F1, NFATC1, AXL, DIO3, PACSIN3, TMC6, NHERF4, CHST11, MAK, PPARG, PARN, PDIA2, TRIM9, MYO1C, ADM2, ROM1,
LEP, MELTF, NT5C, IFT140, OSBP2, ARL4C, TRIOBP, TBL1X, NUDT18, TMEM121, NAA80, TSR3, CSNK1G2, CTNND2, EPB41L1, ABCG2, CDH22, IL18BP, EVA1B, C6orf47, FOSL1, SECTM1, PFKP, INSRR, PYCR3,
GJC2, FBN2, PLEKHA6, PCBP4, ZNF768, IGF1R, MAP2K7, HYI, RAB36, GSDMD, ESPN, PARP4, CCDC85B, ALX3, DNAAF8, PLA2G7, RNF126, ITGA7, XRCC2, EFNB3, UNC5B, PTP4A3, ETV4, KIF3B, ARAP3,
FKBP2, LPP, DOHH, COLGALT2, SFMBT1, CTDNEP1, TRIM16, PLIN3, AKAP12, MEGF8, GPR162, CTBP1, S100A11, CCDC134, SHARPIN, MUTYH, TNFRSF21, UNKL, DYNC2I1, NAGLU, EGFL7, TBX2, COL9A2, ABHD14A, GABRD,
KRT17, CROCC, UBXN7, REXO4, ANKRD11, PLEKHB1, HAAO, IER3, DVL1, ST8SIA1, ZNF787, CAVIN1, OPLAH, ZNF219, IGF2BP1, PMP22, POLR1E, NRXN1, RIN1, PACS2, EVX1, PLSCR3, IGFALS, CLEC16A, TLCD3A,
DCLK2, CTBP2, DIRAS2, NACA4P, P2RY4, CDC42EP1, PXN, CTDSP1, KRT14, HDAC11, NOS3, PRR34, PDLIM1, CASKIN2, SNCAIP, PDE4C, LETM1, ZC4H2, PPY2P, TRMT2A, NDUFAF3, LIPF, ARHGEF40, COL9A1, ESR2,
PGGHG, MICAL2, KLF6, PCDHB1, WDR13, CYB561, SLC22A13, FAM107A, SLC9A2, POMT2, CCDC170, ERC1, THEM6, NTRK3, ABHD11, TUBGCP4, NME6, PLCE1, LMAN1L, CEND1, TRPV6, PLPP2, MUS81, RNPEPL1, WWOX,
BARX1, EGLN2, ADGRL1, PKP3, BAG1, G6PC2, KCTD17, MED16, ARHGAP35, EEF1D, RHOT2, CCIN, CACNA1A, SLC4A2, ATP2A3, BSPRY

Gene list: BRD-K04143388
